Organism: Homo sapiens
Source: Harmonizome dataset LINCS L1000 CMAP Chemical Perturbation Consensus Signatures
Set type: small molecule perturbation
Association: gene-small molecule associations by differential expression of gene following small molecule perturbation
Measurement: gene expression by L1000 assay

Increased expression (209):
ARNT2, FAT1, SNX13, IKBKB, HLA-DPA1, HLA-DMA, FUT2, HLA-DRB6, GPD2, HLA-DMB, HLA-DRA, H2AC13, POT1, GGA2, MET, TPD52L1, INPP1, GHRH, ABCA3, TYR, PTPRF, RGS10, FRMD4A, F13A1, ASPH,
PDCD6, LARP7, SAV1, LINC00472, PLA1A, PSMA1, C1QA, SYNGR2, FGF23, DOCK1, SMARCA5, CALU, H2AC14, FCGBP, PMP2, ULBP1, TLR2, VAMP8, AKT1, KCNA4, HTATIP2, IRAK4, PCDHGB6, RNASE1, FGG,
RGS1, ADK, CD1A, ANKRD26, PRKG2, GRIA2, LAMA1, UBA6, NAA11, C1QB, TSPAN3, RANBP17, MAN2B1, POLDIP2, FCER2, C11orf58, MS4A4A, RAB25, CYBRD1, CLUL1, OMG, FAM114A1, EPCAM, AK2, CLK2,
SGK2, GTF2H1, CD209, ATP6V1F, IFT52, L3MBTL1, MS4A6A, NECAP2, KRCC1, LCMT1, BIRC3, NDUFAF3, GCNT3, DNMT1, ADAM28, TBX6, HOXB2, CSTB, RFX3, HLA-DQB2, DLX6, COPS6, SEC23IP, RNASE6, MKRN3,
MDK, RNF146, C4BPA, SLC5A7, ERCC8, COPS4, GK3, SEMA4F, LRRC1, SLC6A16, USP39, NXF2, PFDN2, TWSG1, SPAG8, SRGN, TDP1, FTL, FAM66D, GPRIN2, MOXD1, WFDC2, BMPR1B, CDK2, DSPP,
CD151, ECH1, MALL, RABEP1, UXS1, LPXN, FN3KRP, CTSC, GABPA, VSIG4, MRAS, SFTPD, IFNA17, MARCO, GTF2H4, CD226, RTCA, SPINK5, NAPG, COMMD10, ALOX5, ZNF133, HMGN1, SLC20A2, GABRE,
CRYZL1, B2M, ILF2, COL4A3, MCOLN3, CYB5B, CASP4, HNRNPF, PRKAG1, CR2, MRPL17, GLRB, CTSB, LYZ, PAFAH1B3, RNLS, GEMIN2, LRIG1, CDC123, PTP4A1, CETN2, ACO1, PSMD13, STX4, PKLR,
CTLA4, CCR6, CLDN4, FCGR2A, POM121L9P, CD52, DCTPP1, BBOF1, TXNRD3, TLX1, TFPI2, LUC7L2, SFMBT1, NFE2L3, TMEM134, HS3ST1, C3, CD163, ALOX5AP, GAGE1, TINF2, CELSR1, MLANA, EEA1, RRAGB,
UGP2, EPS8, PCID2, CREB3L2, AK5, WIF1, PALLD, CLNS1A, DLX5

Decreased expression (201):
AGL, ZNF395, PSMD5, EGR1, ZMYM2, RNF44, CTRL, SORL1, TNFAIP6, FRAT2, ATP5ME, MTMR9, ARSL, PPP2R2A, MAN2A2, RPRD2, HIC2, PCGF3, VPREB1, GALNT6, SLC12A6, RABGAP1L, ADGRE3, METTL2B, PIP5K1C,
TTBK2, ZNF668, KRAS, PTPRN, L1TD1, OMD, WASL, FCN1, AURKAIP1, COL5A2, CYRIA, ZBTB7A, TSC22D2, ZZEF1, ADGRL2, GID4, NR4A1, GALNT1, CBLL1, LILRA2, UTF1, LZTR1, CTRC, JUNB, FXN,
ZIC3, USP22, USP32P2, PEX26, TLL2, FOSB, PRDX2, PAIP2B, CHN2, FNBP1, CERK, EFNB2, CELA3B, HS3ST3A1, CEP43, DUSP7, UGT2A3, KCNMB2, CNMD, PADI4, URB2, CHST7, CHRM3, USP2, KLF7,
CORO2B, CAMKK2, KCTD3, NUDT15, BRCA2, YARS2, UBE3A, APC, MATN3, KLF13, DACT1, SLC16A2, GMEB1, TRIB2, DNMT3B, ERBB4, PRDM14, MEX3C, PPEF1, ADAMTS5, DUSP22, PLBD1, UBXN2B, INS, UPK1A,
PNLIP, GZMH, FAM193A, CELA2A, LDB2, JUP, SLC35D1, PHF1, MAP2K3, FAF2, UPK3A, TACC3, PIPOX, SVIL, USP48, CBLB, PPY, GFI1B, FBXW2, KCMF1, PRDM1, CLPS, PTPRD, MYBPC2, BICRAL,
FAM168A, CCN5, LIN28A, GOLPH3L, AASS, SIRT1, PGLYRP1, TMEM151B, RAP2B, SOX3, ZNF142, ATP11B, SLC12A2, VPS13A, ZNF423, PMFBP1, MYO1D, INTS6, RNF4, CSDC2, SYNGR1, CNNM3, MACO1, ZBTB7C, SYT1,
BAZ2A, POU5F1P3, TRHDE, TXK, LILRB2, DYSF, ENTREP2, EFHD2, GATA6, PITX2, CUL3, TUBB4B, REEP4, CKAP2, PRKAB2, PBRM1, CLDN1, AOAH, WBP11, KIAA0232, SMG1, CPA1, VCAM1, CELA3A, MAPKBP1,
ARSA, CTRB2, FOLR3, REG1B, FUBP3, KANSL1L, SOCS7, ASPN, CENPBD2P, IL17RA, INTS3, FNDC4, HTRA1, PER2, IL1RN, RBM41, DRD4, G3BP1, AHSP, LHPP, ADD2, SLC38A1, TLN2, ATG101, FOXH1,
RXRB

Gene set: BRD-K70163662
